CPC016 SKB 24H-olomoucine-10.0
Homo sapiens, Enrichr library LINCS L1000 Chem Pert

Set type: genes differentially expressed after treatment with a drug or compound
Resource: https://clue.io/

Up-regulated or higher (45):
SRC, PPP1R14B, TERF2IP, SSTR3, NUCB1, AP3S2, SPINK2, AP1S1, RPL31, RPA1, LEPR, ERC2, SLC22A1, IFNA10, FGFR4, SLC3A2, CACNA1I, NFIB, SLC29A1, ZNF862, RFX1, PLXNB2, SLC38A7, NPEPL1, ZSWIM8,
APEH, DTNB, KDR, PLXNA1, SOD2, PLSCR2, PRX, PLCB3, ODR4, GPATCH1, ARHGEF10, PODXL, PLXDC1, IQGAP1, ERBB3, CEP104, ART3, SNAPC3, AOAH, SRPK3

Down-regulated or lower (93):
ACAT2, HMGCR, KLHL9, CASP1, CHD3, CPNE3, DOCK6, ALX3, AREG, COL1A1, UFM1, TPD52L2, ADCY2, AMIGO2, DNAH17, EBF2, RBM15B, CACNB1, PRKCI, ANXA7, FNDC3A, DGCR6L, RAB3GAP1, ATG3, WDR83OS,
NFE2L2, HMOX2, PRB1, BECN1, ACTG1, AGPAT1, DLEC1, BCL6, PLK1, COPS7A, ARAP2, GNG11, GH1, DNAJC4, COL4A6, MRPS16, ADCY9, PGRMC1, FNDC3B, TLR5, CCDC15, MELK, REX1BD, CASP2, RSRP1,
ARHGEF18, MTCL1, EBP, NOTCH1, ZNF586, CSF2RA, GOLGB1, DEFB4A, CREBBP, KBTBD2, ANK2, BLVRA, DIMT1, ACTB, GRN, DTX3, LIN7A, FOXG1, LAMB4, ACAP1, ARID4B, ASB4, HOXA10, GNAT1, OR10J1,
SMARCA4, CMPK1, DDX19A, CCND3, BCR, BCLAF1, ARHGAP15, TAX1BP1, PLXND1, SKIC2, CCHCR1, UBE3C, PIN1, AMMECR1, COPS7B, CENPM, COPS8, CREBZF
